Organism: Homo sapiens
Source: Harmonizome dataset Carcinogenome Chemical Perturbation Carcinogenicity Signatures
Set type: small molecule perturbation
Association: gene-small molecule perturbation associations by differential expression of gene following small molecule perturbation
Measurement: gene expression by L1000 assay

Increased expression (1000):
PPP1R13B, TENT4A, HSPA1A, ALAS1, H2BC12, FBXL12, GHR, NOTCH1, BZW2, IFNAR1, IL1B, ATP11B, H2BC21, SOCS2, HTRA1, CIAO3, DFFA, ABHD4, CEBPD, UBQLN2, FUT1, RFNG, PLA2G4A, NPDC1, ARL4C,
SOX2, STK10, ITFG1, PTK2B, GFOD1, SLC27A3, ARID5B, BAMBI, CTSD, IPO13, SH3BP5, TERT, FAIM, CDPF1, PRKX, TRAPPC6A, RAB21, PPARG, PMAIP1, PIK3CA, SMIM40, LYN, CCL2, TRIM13, TBXA2R,
TESK1, VPS28, BUB1B, GADD45A, TCEA2, EDN1, CPSF4, TSC22D3, ID2, ZFP36, SQOR, RAC2, NVL, PRR15L, CAPN1, CXCR4, CBR3, MEST, EML3, PTPRK, SHB, RAI14, APOBR, IGFBP3, IKBKE,
TIMP2, DNMT3A, FABP2, GNAT2, PSMB10, CHAC1, PAF1, PRKCQ, MSRA, NR1H2, TGFB3, CBR1, COLEC10, STX4, FEZF2, POLM, GRB7, PTK2, CAB39L, TRHDE, DYRK3, TFAP2A, MMP2, AIPL1, DUSP11,
LIN37, ZNF362, WASHC5, ZBTB3, TES, MAMLD1, CYB561, FGFR2, ROBO3, MLLT11, UBE2L6, ZNF34, ICAM5, C5AR2, PTPN14, SLC27A6, MUC1, PLP2, FZD1, PTPN4, CRELD2, NMBR, USP53, RFTN1, BPHL,
KDM5A, ZNF235, FAM234B, HSPA1B, UNC13A, RBM41, CTNND1, ZKSCAN4, PTGS2, CYSLTR1, GSTZ1, HDGFL3, IL37, GPC1, JHY, PTPRF, MOCS1, BTK, TIPARP, CCNH, TMEM212, ARNT2, SYK, FGF5, RB1,
SPTBN2, EGR1, RGS16, WRNIP1, PRKAG2, LPAR2, MOK, ERC2, KIAA0408, MPC2, PPARD, SLCO3A1, KIF26B, PDE6H, SNX7, PTCD2, CAMSAP2, CHRM2, ADGRG1, PTPRC, LCN2, CHST4, MYBL1, EPN3, ZNF395,
ZSCAN9, PTMS, NHERF4, FAABTP, PLA2G2F, NAXD, GDAP2, NTNG2, CCDC144A, PROZ, ALOXE3, RGCC, FRMPD4, SCIN, RTL8A, FCHO1, OR2C1, NGRN, MMRN2, SSTR2, NHLH1, GRAPL, CHN1, GADD45B, PARP6,
SPATA7, MMP13, CYCS, ANO2, NACAD, CACNG3, RGPD1, P4HTM, TRPC6, ANO1, GPR87, CACNA1C, EXD3, HUNK, ZFR2, EN1, N4BP3, CAMTA2, DDIT4, ETS1, TAF1C, BARX1, DGKA, ZNF155, ZKSCAN3,
MSR1, OR10H3, QTMAN, KIAA1614, RPS6KA6, SPIN2A, TM6SF1, HSF1, TIMM50, KCNV1, KCNK5, HABP2, TAS2R9, CPLX3, PEX5L, HPSE, BTC, MAGIX, BEST2, MCOLN1, E4F1, EIF3G, MYO16, SLC2A11, RRH,
CEP41, RNF17, MYLIP, BAG3, MC5R, B3GALT4, CRHBP, ELMO3, PTPN7, SART1, SCN3B, KCNA1, PSME3IP1, RUSC2, IMPG2, TRIM49B, CRX, DCAF4, TBC1D15, H1-2, HTR2A, PRKG1, GPER1, GRIN2A, CABP5,
EFR3B, ARHGAP22, OTOR, TAS2R8, BIN2, ZNF345, GABRR1, SDK2, HSPA6, PLPPR4, PPM1E, KLK1, INSIG1, CD44, CAMK1D, PHAF1, RFPL3, TAS2R16, BORCS8, GRM3, ZNF557, GAN, ZNF141, JCAD, SYNDIG1,
MED9, ADAMTSL2, IFNA16, RPS6KA5, KRTAP2-3, DOC2A, AOC1, MMUT, AKT3, TMEM158, KHDRBS2, ZNF221, CD200R1, SYT13, ATG10, CCDC121, GNAT1, PRDM9, GHRH, ST8SIA3, AMELY, DENND3, POLH, PYDC1, PPP1R10,
RAB11FIP2, PCDHGA11, REL, TRPV6, LY6H, BDKRB1, TAS2R4, GUCY2F, NUDT9, KALRN, SCAI, ZNF471, TCEANC2, QPCTL, NPHP1, AGPAT4, NKRF, EXOC6B, KANSL1L, B3GALT1, VN1R1, THSD1, ZNF224, MBD5, TAF2,
ZNF157, SORCS3, GLRA3, ELAVL2, IFNA5, ALX3, DOHH, HTR3B, CALHM2, THSD4, PRKCI, RTN2, ADAM21, GJB5, ARHGEF2, PNKP, OR2W1, OR12D3, DGKB, IL11, RIPPLY2-CYB5R4, CDH9, ZNF180, GABRA4, GJA9,
RNF186, RNF25, AICDA, OPRK1, DNAAF3, ADRB2, TBX5, USH2A, SCN4A, IFNA10, BGN, PEDS1, ADAMTS20, CNTNAP3B, KMT2B, RGL2, SPRYD7, ZNF250, FGF18, SLFN12, GRIN2B, RPF1, ANKRD37, P2RY4, ADAM30,
ZNF613, ARMCX4, CEP70, LDOC1, TAS2R10, EPN2, IMPG1, ADAMTS8, DNAH2, POU4F3, PSG2, RASL11B, CTAG2, ARMCX5-GPRASP2, MEF2C, OTUD7B, FZD10, MBTD1, ZNF234, GCNT4, GUCY1A2, CAPN9, TNFAIP8L2-SCNM1, RBPJL, PCK1,
FCN2, FOXD1, ST18, CNTN5, SEC14L5, WDR46, PTPN1, PREX2, ZNF500, SPTLC3, ZNF385D, ADRA1B, GPATCH2L, TTYH1, KIR3DL1, TRHR, ZNF225, TMEM143, NXPE4, FRMD4A, HTR6, FSHR, CYP2C19, MECOM, NEU2,
VSX1, GRM5, LAMB4, SCGB2A1, GK2, DNAJB2, PACC1, RNF44, ZNF286A, OR2B2, LGALS13, LCOR, ASCL3, ZNF257, CRYBA4, DNAI4, PKDREJ, ZBTB48, CHRNB4, DENND1B, SLC25A28, EID1, MTFR1, ATP6V1B1, JAG2,
NDST3, CA4, MKRN3, RDH16, LGI1, LGALS12, EMC10, OLR1, ENTREP2, CRYGA, TLN1, EYA3, MYCT1, AJAP1, SPAM1, TRPS1, IFNW1, MMADHC, MAU2, GPR85, RTL10, GPR176, KIR3DL2, LOC102725023, KCNMB3,
SH3GL3, ARHGAP8, PHF24, HTATSF1, PLGLB2, SCN3A, SPINT1, CAMKV, PTGER2, H2BC17, SBDS, GJB4, SCN11A, TEX13A, ADCY2, CDHR1, CETN1, SMNDC1, PCDHGA8, ADCY10, NT5E, GPR75, FKBP4, NCS1, ACVRL1,
GPLD1, SKIL, MMP24OS, HAO1, PKD2L2, NOX3, FAM246A, CLDN14, ADIRF, ZNF132, OR5I1, KCNJ5, MMAB, CNOT3, TAS2R13, ONECUT1, HAO2, CNOT4, TAS2R7, TBX1, INHBA, R3HCC1L, MLNR, UBQLN3, EPAS1,
OR2B6, DBF4B, H2BC6, ZNF623, TTBK2, IKZF2, MSI1, DNTTIP2, ZNF440, NRXN3, MAPK10, SSX1, TMEM204, ABCA1, KDM6B, TULP3, MAGEB4, SLC7A10, B3GALT5, KITLG, AP3B2, PTTG2, RIPK1, CLEC4M, GABRB1,
ITFG2, BAX, SV2A, TSPAN5, ANGPTL3, KIF24, DIAPH3, EFHC2, PDE6C, OR7E24, EXO5, DCC, FRRS1L, CABP2, DMTF1, CDK5R2, NHERF2, ZBTB7C, STXBP5L, STON1-GTF2A1L, AFM, PACSIN1, CUEDC1, CCDC198, MYOZ3,
GJD3, ENTPD2, BRSK2, ZBTB44, TAGLN3, WDR26, ETV3, PAX4, ESM1, CDC42EP3, GPR12, KCNA10, GFM1, SLC19A3, WNT6, MAGEB3, KRTAP9-9, TIGD6, SACK1E, CPLANE1, PRX, ARPIN-AP3S2, TRIM62, POU2F3, TBC1D17,
GPR45, CDKL1, KCNB2, SIGLEC6, ZNF682, SPHK2, GRM6, KCNJ14, ZNF514, CHRNA10, GNL1, TNFRSF11A, TEX12, MYCL, CRISP2, RAB33A, TBX6, PGAP4, CD37, S1PR5, IL5, TAS2R3, OR11A1, NHLH2, KCND1,
MEAK7, ZG16, SEPTIN4, PCDH11X, MAGEC3, RGS20, SNAI2, FBXL18, HCN4, UPK2, ZNF81, IQSEC2, TRIM2, TGM5, RIC3, OR2J2, CALCR, TFDP3, ZPBP, DLX5, IGFBP5, KIFBP, PLXNA2, TOX, NOTCH4,
TRIM46, VEZT, MTNR1A, RNLS, SPATA6L, ATG12, SLITRK2, CMKLR2, POU6F1, GPR63, CSPP1, TDRD12, PLEKHA1, FRMPD1, KLRC4, TDP2, FGF20, LOXL1, CIRSR, TRIM8, HOXA2, DKK3, PCLO, ZNF287, CRIP2,
UCP1, PPFIA2, SLC22A13, LY6G5C, G6PC2, CTAGE1, C2CD2, ODR4, KCNV2, BNC1, ARHGEF9, RMDN3, BACE1, PSG5, GPR15, MAGEA8, RAD52, KIR2DL5A, NUAK2, MTMR7, OSBPL3, PRSS16, IFT22, CNKSR2, PSMC5,
RAVER2, HERC2, NCAN, VGLL1, HTR1E, SSTR3, CEMP1, CLEC5A, CNTN2, MROH9, ISYNA1, BMPR2, NALF1, PDE9A, ZNF214, RARS1, EPHA4, OR7A10, SPATA17, SYN2, GHSR, PCGF1, DRD1, SRD5A2, IFNA7,
SCN2A, SEMA3D, ZNF154, PIK3R5, ZNF80, CLIC5, ELOVL4, SLC3A1, LPA, CRLF2, A4GNT, PROP1, ZNF227, ADRA1A, TAAR2, SH3TC2, OR1A2, TMEM40, AANAT, GABRG2, KNL1, GPR162, ITIH1, GAS6, TACR3,
EMSY, ZNF222, BTBD7, CCL1, ZNF749, SRI, CDH22, GALP, FANCE, FGF14, NR2E1, SLC4A8, MC4R, KLHL21, MGAM2, ZNF589, TRIM31, CD9, NME8, NOL3, H2AC25, SLC34A1, FETUB, METTL2A, KIR2DL4,
NOSIP, NNAT, HLX, SLC6A5, CPM, GRIN2C, SNX13, JUN, SLC6A3, PCSK2, PRH1-TAS2R14, PLEKHG6, ZNF646, MYF5, HOXA3, GRM7, TFCP2L1, GUCY2D, RIPK4, NFKBIE, LTB, MAPK11, TRAP1, DRD3, PTGS1,
RAD21L1, BHMT, KIAA0319, RCBTB2, TCP11, CSRNP2, NTF3, FPR3, BCAS2, MAST3, VPS52, GOLGA6B, TEK, PRMT8, TLK2, CCDC9, NCR3, SNAPC4, SLC20A2, NR1I3, ALPK3, KCNB1, IER5, PURG, HRH4,
ERVMER34-1, ADCYAP1, PID1, RFX3, ITGB3, GPR50, LRAT, SPATA1, ALKBH1, PELP1, KIF5A, RPUSD2, ACOT13, NAA11, KIR3DL3, FAM204A, RORB, GRIK1, ADGB, LUZP4, RFPL1, UBXN1, ZNF507, HID1, MSLN,
ABCC5, H2BC11, IPO9, CCT8L2, LRCH1, LOC100996750, CYP11B2, SEPTIN5, KERA, ACOXL, ZNF358, TANC2, PARP11, WDR91, HYAL4, ANKS1B, SLC30A4, MAPK12, SH2D3C, MUS81, ZNG1A, SCD5, LPXN, RHEX, DNAJC28,
ZIM3, POLR1D, PSRC1, OR1E1, PWWP3A, SPOCK3, ACSM3, PLCL1, CCR9, ELAC1, SPO11, KLK15, IQGAP1, TAF13, H2BC5, H2BC9, RALYL, OSER1, CACNA2D1, MAPRE2, IL1R1, HEBP1, FKBP6, COPZ2, HCRTR1,
ANXA8L1, LRIT1, CDK3, NPHS1, HOXD1, SPACA1, FGF3, CYP26A1, TRIP11, KL, PRKG2, IFT54, H2BC3, CCDC28A, CYP11B1, SRCAP, CUL3, PITPNM3, ITM2C, ROM1, GABRB2, EXPH5, NEUROG3, GNRHR, TET3,
SLC16A10, PMCH, FRAS1, NPBWR2, BANP, ST14, OTUB1, BRS3, NSUN7, RHBDF1, FOSL1, GRM8, POU1F1, NRIP2, AP1G2, NRGN, ZNF696, NOL10, CYLC1, VPS16, INHBC, ADAMTS6, C3AR1, CRABP1, DMPK,
CACNB3, APOL5, FBXO28, VAC14, AVPR1A, TLR3, NEUROD1, LRRC19, MYH15, STARD8, FAM153A, ATF3, RBM8A, CCRL2, PDE6A, TNFSF15, ZNF780B, CNGA1, GOLT1B, PTP4A3, HYI, DNAJC17, HOXC5, ZNF585B, PELI1

Decreased expression (474):
B4GAT1, ETFB, CNDP2, UBE3C, LBR, ACOT9, KDM3A, LDHD, GLOD4, PGM1, DHRS7, TCTN1, SACM1L, VAT1, TRAPPC3, SUV39H1, C2CD5, RPS4Y1, TIMM9, CD320, ENOPH1, NNT, ARFIP2, ANXA7, POLE2,
TUBB6, GAA, STMN1, CCNA2, PLEKHJ1, STK25, CASP7, BCL7B, ZDHHC6, PYCR1, PKIG, CEBPA, ERO1A, CRYZ, SPAG4, USP6NL, GET1, HSD17B11, RFC2, ADO, AKR7A2, ICAM3, MYC, CDK4, INTS3,
PCCB, PSME1, FDFT1, CDKN1B, CASP3, TCERG1, LPGAT1, NIPSNAP1, DERA, CDK1, PROS1, HACD3, SLC35F2, HMGCS1, TOP2A, GALE, UGDH, PPP2R3C, AFG3L2, BNIP3, SKIC2, MAP3K4, STAMBP, ABCF3, PRCP,
CRTAP, DAG1, PDIA5, ELAVL1, SEC23A, SLC35B1, TSPAN4, PCBD1, RPIA, CDC20, AMDHD2, SNX6, TLCD3A, MRPS2, ATP6V0B, TXLNA, EIF4EBP1, TATDN2, LSM6, THAP11, TMEM135, GTPBP8, IBTK, TCEAL4, PGAM4,
KDELR2, PIP4K2B, COG7, CDC25B, MRPL12, PEBP1, NFKBIA, HDAC2, TARBP1, CYTH1, NFIL3, BDH1, FBXO7, G3BP1, NCK2, PLOD3, NUP85, PLS1, UBP1, TWF2, LRRC20, CLTC, CCNB2, CHMP6, MELK,
FKBP3, PXMP2, LOC124907782, JPT1, MLEC, TRPC4AP, RRAGA, ENTPD6, DECR1, ERBB2, COG4, USP22, XPO1, MBNL3, PSMG1, SEC61A1, SIAH2, SLC7A5, PCK2, COPZ1, BST2, MAGED1, CHPT1, MPZL1, EAPP,
ALG6, MRPS16, PAFAH1B3, STAT1, BLVRA, LOC128031832, LAGE3, HMGA2, GOLPH3, SDHB, PTER, RNPS1, GFPT1, TSKU, RBBP4, LASP1, LRPAP1, DHX29, PRUNE1, ZBTB35, PLK1, WDR1, DLGAP5, AGMAT, RPP38,
KLHDC2, SLC38A6, CHEK2, FASTKD5, ASCC3, MARCKSL1, ATMIN, CDKN3, ABCB6, PLIN3, SLC5A6, KDM1A, MYLK, SNX17, SOAT2, PYGL, SUB1, POLA1, POLR1A, SUZ12, VAPA, BIRC5, TM9SF2, CDK6, ZNF274,
PPP1R8, LYZ, KIF14, ANKRD17, TMX1, RAB4A, CARMIL1, TLE1, MNAT1, CASC3, DDB2, TMEM248, PARP1, RPA3, RNF4, ATP1B1, CPVL, UQCR10, PCNA, SACS, ENDOG, APPL1, MRPS7, HNRNPR, PCM1,
DTYMK, MGST2, ADI1, NME4, IFT81, PTP4A2, TGFBR2, PHGDH, MEAF6, PUM2, NUP43, CORO1C, GNAI2, TPM1, EPB41L2, EIF4H, USP1, RBM6, BUD23, C1S, COPB1, ADAM10, GPC3, DHRS11, DCTD,
HNRNPH2, TMEM267, IQGAP2, APOH, CNN1, ERH, TTC28, TMEM106C, SRP54, ALDOC, GLB1, LYPLA1, TBC1D3G, MAP7, GCSH, SLC2A6, GRWD1, RAD51C, PRDX4, ZNF672, AKAP8, SOCS6, RETREG3, APOA1, METTL9,
PPP4R1, TRIOBP, GCA, ASF1B, ARF5, PHB1, SRSF9, NPC1, HLA-DRB4, JADE1, RAB7A, ETV4, CXCL8, CSTF3, TESC, IGFBP1, NIT2, HDAC1, UGT2B28, ABCE1, GSTM2, SLC22A3, TOP2B, SELENOF, CD151,
ITGAE, PSME2, TMEM50A, SLC19A2, SRSF3, SSUH2, COLGALT1, ASB9, THAP12, SRC, APOO, AKR1B10, QDPR, HLTF, SLC22A5, IARS2, VMP1, WDR43, GCNT3, XPO6, MAD2L1, GTF2A2, HOMER1, ZNF586, CCT4,
CARHSP1, STUB1, UROS, EEIG1, GMFB, AARS1, PUS1, HERPUD1, SMCO4, NUDCD3, ERP29, CCNB1, AGBL5, HOOK2, RHOT1, HDAC3, FAM216A, GRSF1, TSPAN6, ARFGAP3, CYP24A1, PLOD1, EIF1AY, VDAC1, ZNF518A,
POP5, DCPH1, CCT7, CNIH1, SLC75A1, AHSG, CENPA, G3BP2, PSMD10, MSL1, ALDH18A1, MAP4K4, CRY1, REEP5, MYO5C, MEX3C, ZNF443, DSG2, ITGB5, IL6ST, DAZAP1, APOA2, SULT1A2, ITIH2, HS2ST1,
PRNP, ZNHIT3, AGR2, BPNT1, SEPHS1, NEK4, SLC1A4, MARCHF8, FGG, FIS1, OXSR1, RPS26, SPTAN1, KIF1B, LACTB2, CLIP1, RTCB, DHRS2, SCCPDH, RAN, CCT3, IFNGR2, KIAA0232, UNC119B, PM20D1,
PTPN20, EGLN1, TASP1, RNF11, TIA1, ABCC2, SNX24, EFHD2, RBM14-RBM4, APOC3, PPIC, PFKP, GLT8D1, ARHGEF3, ERBB3, HLA-DMA, BNIP3L, IL32, RTRAF, MEMO1, FGL1, S100A9, PAXIP1, BTN3A2, RETSAT,
MRFAP1L1, GMDS, LANCL1, TBC1D16, NPC2, SCML2, VKORC1, AGPAT5, DEXI, DDX54, WASF3, RXYLT1, ODAM, STEAP1, IDE, TTC27, CBX3, PRPS2, CCNE1, PARP2, DBF4, SUCO, BLVRB, MARCHF7, ICMT,
RIOX2, VRK2, RARRES1, EML4, HMMR, DMAC2L, SMC4, BLMH, GNPDA1, ZCCHC24, P4HA2, CST3, ARPC1B, PRPF39, RHOF, FCER2, TMEM147, MRPL23, MRPS30, ASNS, IMPA2, DARS2, DNMT3B, GALK1

Gene set: CRCGN012_HEPG2_24H:G07
2-[(1,1,2,2-tetrachloroethyl)sulfanyl]-3a,4,7,7a-tetrahydro-1h-isoindole-1,3(2h)-dione 40.2 um perturbation at 24 h in HEPG2 (Carcinogenome)
